Organism: Mus musculus
Source: Enrichr library RNAseq Automatic GEO Signatures Mouse
Set type: genes differentially expressed between conditions of a GEO RNA-seq study

Up-regulated or higher (250):
Tspan32, Zdhhc18, Slc1a5, Arl5c, Itgb7, Nqo1, Fut7, Serinc3, Ezr, Adgrl2, Tbc1d23, Stac2, Ngdn, Bst1, Mrpl52, Ikbke, Notch2, Nadk, Galnt9, Cav1, Reps1, Emb, Lsp1, Gm13841, Micos13,
Cebpb, GM26602, Slc4a7, Hmgb2, Flrt3, Uqcc5, Cd69, H1f0, Mapkapk2, Vcl, Mindy3, Tmem254, Cox14, Slc2a6, Ppic, Gask1b, C3, Cxcl10, Dhx34, Pla2g7, Klf7, Nfkb2, Cdc20, Lamtor4, Egr1,
Ube2c, Ptgir, Pstpip2, Gle1, Cd82, Il2rg, Col18a1, Gm8210, Hemk1, Acod1, Pop7, Cdyl2, Socs3, H2-K1, Metrnl, Fgr, Cxcl16, Clec5a, GM20503, Slpi, Stom, Fcgr2b, Gm10123, Rgl1, Ccr5,
Adap1, Ccr2, Itgb3bp, Ak2, Megf9, Atp2b4, Dynlt2a2, Gm7887, Ncf4, Mcoln3, Pira2, Rnf220, Rffl, Zfp991, Hpse, Rnd3, Gm7332, Lrrc57, Clec4e, Acot7, Camkk2, Col4a2, Ctsz, Gpr84, Pde4b,
Ier2, Mink1, Traip, Neo1, Gas7, Igsf6, Timp2, Ttk, H2-Q4, Pim1, Pkig, Xlr4a, Dcbld2, Slc49a4, Rassf4, Nfkbie, Plaur, Il12rb2, Coq2, Arhgap24, Colec12, Gpr141, Vcan, Gsap, C1qbp,
Gdf3, Pf4, Relb, Cxcl2, Casp4, Slc7a5, Adam17, Ttc39b, Gja1, Gm15452, Vma21, Tvp23a, Pilra, Icam1, Rps6-ps4, Nfkbid, Gpat3, Adgre5, Kif22, Slc25a28, Ptgs1, GM14548, A730015C16Rik, Grap2, Eps8,
Pltp, Ier3, Xlr3b, Tti2, Birc3, Cd274, Calml4, C5ar1, Commd1, Clec2d, Atp6v0c, Gm10709, Maoa, Marcksl1, Stx11, Sod2, Ebi3, Dmd, Sirpb1b, Gm7206, Ralgds, Ehd1, Tnfrsf14, Ube2s, C5ar2,
RP23-457I3.2, GM11518, Cenpa, GM21967, Tns1, Cd47, Ripk2, Tnf, Naaa, Tnfrsf1b, Rpl28-ps1, Ilkap, Mrpl36, Pold2, Ly6a, Mfge8, Nhp2, Xlr3a, Pls3, Gmfg, Ldlrad4, Hgfac, Rras, Sdc4, Lpcat2,
Nr1h3, Itga4, Eef1a2, Aurka, Btg2, Tnip1, Amotl1, Slc25a37, Ccnb2, Gm10693, Fcho1, Cgnl1, Zfyve19, Psmb3, Gprc5b, Lilra6, Gm15427, Tnfaip2, Ninj1, Tnfsf8, Jarid2, Cdk2ap2, Ggh, Ptpn18, Gda,
Tlr2, Mllt6, Klf2, Tshz3, Agpat4, Tfec, Cxcl1, Mmp8, Spn, Strn4, Phgdh, H2bc24, Nfkbia, St3gal1, Gpr132, Pimreg, B4galnt1, Tarm1, Map3k8, Flnb, Klhl5, Ass1, Atrip, Manf, Mcoln2

Down-regulated or lower (249):
Atg14 Miga1 Tox2 Arhgap18 NAT6 Por Ralgapb Itgb3 Crebrf Pcbp4 Sf3a2 Cops4 Slc37a2 Luzp1 Sdc3 Col1a1 Igf1 Lama3 Slu7 Rab8b Gm8355 Nme6 Pagr1a Drg1 Ifi44
Galc Msh6 Fyttd1 Mdfic Zswim9 Hpgd Lpl Rap2a Pla2g4a Adam8 H13 Gm19345 Tfpi Syngap1 H6pd Fbxl20 Spp1 Sgpp1 Rbm44 Daam1 Mapkapk3 Srrm1 Noct Agpat3 Reps2 Lpin2
Ifi44l Hip1 Hmox1 Dab2 Apobr Ikbkg Rtn1 Mylip Qars1 Smad6 Luc7l3 Cebpa Lgals3 Trp53inp1 Met Rab40c Fzd7 Slc7a4 Parvb Ing2 Cacna1a Nanos1 Asph Fastkd3 Dpys
Cdk5rap3 Apbb2 Tlr13 Clec16a Hs3st3b1 Gm14296 Ccdc106 Adra1a Parp3 Rgs2 Rps4l Crot Ccar1 Cep43 Fgf2 Rapgefl1 Niban1 Serpine1 Atf7ip2 Rxra Nptx1 Eif4a-ps4 Trim44 BC005537 Sbk2
Tut4 Plekhh2 Plxdc2 Mpeg1 Scaf4 Cdk14 Cd180 Dmrta2 Tlr9 Ldlrap1 Tbxas1 Zfp715 Cxcl14 AC168977.1 H2-Aa Tma7 Ypel3 Nceh1 Hexb Rps6ka2 2310022A10Rik Col1a2 Usp6nl Rgs10 Upf3b
mt-Cytb Angptl2 Jmjd1c Ly86 Wdr7 Zhx3 Cd74 Ptpra Tnfsf12 Gm2541 Rab3gap1 Gm44126 Pirt Galnt12 Tpp2 Igf2bp2 H2-Ab1 Tbc1d16 Dmpk Gpc1 Ftl1 Zdhhc9 Dnajb14 Nckap1l Haus2
Apbb1ip Cd68 Alas1 G3bp2 Mier1 Cds1 Gtf3c4 Rpl29 Clic4 Col5a2 H2-Eb1 Cercam Mcm6 Phactr2 Mtif2 Rbbp5 Fgd3 Plin2 Vipas39 Eef1a1 Gm5641 Slc40a1 Pdlim5 Cd276 Dyrk1b
Lipa Sfr1 Me3 Cttnbp2nl Ctsd Rpl27-ps3 Dapk1 Gcm2 Epb41l2 Itgav Mef2d Cdk11b Olfml3 Slc41a3 Fabp7 Sgip1 P4ha2 Abhd12 Armcx3 Tomm34 Fam241b C3ar1 3000002C10Rik Abcb4 Apoe
Polr2a Plbd1 Gpr176 Gm11847 Zfp618 Plau Rab7b Csf2ra Peak1 Fuca2 Erdr1x Pcdhga8 Dusp7 Pcna Atp6v1a Atp6v1b2 Bltp3b Tmem59 Hdac9 Srp54a Mid1 Zkscan3 Svep1 Abhd14b Xbp1
Kdm5d Cfh Nsd2 Plekhm1 Lrrc20 Mlh1 Ctsh Kank2 Trim55 Lgmn Ctla2b Chordc1 Hk3 Lmbrd1 Srek1 Numb Stac3 Cap1 Anks6 Ppt1 Zfp839 Stard13 Epb41

Gene list: Cbl Cbl-B Dko Genotypes GSE130527 1
Study: GSE130527
